Gene set: CPC019 A549 6H-BRD-K65366129-10.0
Species: Homo sapiens
Database: Enrichr library LINCS L1000 Chem Pert
Set type: genes differentially expressed after treatment with a drug or compound
Resource: https://clue.io/

Up-regulated or higher (146):
ABCE1 ABI2 ADGRG1 ADRA1A AMOT AQP9 ARID4B ATIC ATOSB ATP6V0A1 B9D1 BLTP2 BTF3P11 C5 CCKBR CCL8 CD4 CD40 CDKL3 CEP104 CFAP68 CGA CIAPIN1 CLCNKB CLEC16A
CLTB COCH COLGALT2 CRLF1 CRTAP CSK CYP1A2 CYP2A7P1 DHX38 DIMT1 DPF2 DTL DTNA DTX2 DUSP14 ELF5 ERG28 FAM234B FERMT2 FKBP1A GABRA6 GOLGA2 GRK6 HAVCR1 HNRNPA3
HUS1 IFNA14 IFNW1 IGF1R IGFALS IGKC IL16 IL17RC INTS9 IQGAP1 IREB2 IRF1 ITGA2B ITPR1 JUN KAT8 KAZN KCNF1 KCNJ12 KCNK5 KCNMA1 KCNQ4 KDM4A KNG1 LAMP2
LILRA5 LILRB3 LMO4 LSM14A MAPRE3 MBNL1 MPC2 MSX1 MTHFD2 NASP NPR2 NPRL3 NPY NR4A3 NRP1 NRXN3 OR10J1 OTOF PAGR1 PATJ PLIN3 PLSCR2 PLXNB1 PNLIPRP2 PODXL
POU3F2 PPFIBP2 PPIA PPOX PPP1R14B PRNP PRR14 PRR5 PWP1 RB1 RFX1 RNASEH2A RTN3 SERPINB13 SHTN1 SLC11A2 SLC29A1 SLC30A10 SLC38A6 SNHG20 SOD2 SPIDR SPPL2B SRC ST8SIA3
SYNRG TAFAZZIN TALDO1 TANC2 TAX1BP1 TCF20 TCF3 TCP10L3 TGM2 TIMM9 TM4SF1 UBR7 UCP3 USP6NL WSB1 XK YIPF1 ZNF407 ZNF93 ZNRF4 ZRSR2

Down-regulated or lower (80):
ABCF3, ACSBG1, ADCY2, ADRB1, AMZ2, AP1M2, APOC4, ASAP3, ASGR2, ASMT, ATP2C1, BNC2, CACNB1, CALM1, CASP10, CASP2, CASP3, CBLB, CCHCR1, CCL18, CCL19, CCL5, CDC45, CEACAM5, CENPM,
CEP135, CEP83, CGREF1, CHD3, CHD7, CLINT1, CLXN, COL8A1, CSTF1, DAXX, DCAF6, DENR, DHRS2, DNAH17, DNAJC4, DOCK6, DPT, DPYD, DSP, EHD1, EHMT1, ELK4, ESRRA, ESS2, EVA1B,
F11R, FAIM, FASTKD2, FGFR2, GABRA4, GATA3, GNPDA1, GOLGB1, GP2, HADHB, HCN2, IGL, IKBKE, NMT1, PIN1, PSMC6, PUM2, PVRIG, QTMAN, RETREG2, SCARB1, SIRT5, SLITRK2, STAMBP, STK10,
TNFRSF4, UBE3C, ZMIZ1, ZNF862, ZNF91
